WNK3
Homo sapiens, Harmonizome dataset LINCS L1000 CMAP CRISPR Knockout Consensus Signatures

WNK lysine deficient protein kinase 3. This gene encodes a protein belonging to the 'with no lysine' family of serine-threonine protein kinases. These family members lack the catalytic lysine in subdomain II, and instead have a conserved lysine in subdomain I. This family member functions as a positive regulator of the transcellular Ca2+ transport pathway, and it plays a role in the increase of cell survival in a caspase-3-dependent pathway. Alternative splicing results in multiple transcript variants. [provided by RefSeq, May 2010] (NCBI Entrez Gene Database, 65267)

Link: https://ncbi.nlm.nih.gov/gene/65267
Set type: gene perturbation
Association: gene-gene associations by differential expression of gene A following perturbation of gene B
Measurement: gene expression by L1000 assay

Increased expression (250):
NUSAP1, LGR5, PCP4, AGT, GNAS, REG1A, SPINK1, TM4SF1, SCG5, CFI, PLEKHB1, PCNA, GRIA2, TXNDC9, REG3A, MMP7, SORD, SATB2, GPM6B, PLOD2, STK26, IL17RB, SLC25A13, TMOD1, CXCL14,
ARPP19, CCL20, RAMP1, PTP4A2, MSX1, G3BP1, GLS, CDH2, ITGAV, PON2, PITX3, SYT11, QPRT, IGFBP5, MGP, CASP10, SLC5A6, DHFR, MMP1, MERTK, ENC1, SERPINA1, GOLIM4, P4HA1, SST,
BAG2, PPP2R2B, ABAT, STC1, S100B, AOC1, GFAP, H2AX, TSPAN8, S100A10, TRAPPC3, SERPINA3, DKK1, IL13RA2, MT3, ISG15, FABP1, EPCAM, CYFIP2, TNFRSF1B, ACSL5, IFITM1, DUT, CHST2, QKI,
PCLAF, HOXC10, PTN, PROM1, GPM6A, CHD7, CGRRF1, ATP1B3, SEMA4C, ZBTB10, CTH, PHYH, MAD1L1, CXCL3, CHKA, MYL1, CCL4, HAS2, CXCL5, HAMP, SERPINI1, FAM111A, FOXG1, ASPN, PSD3,
CREM, SIK3, ALB, POLR2D, CHI3L1, PHACTR2, SH3BP4, RAD21, DNAJB14, NR1D2, GPR183, MFGE8, C4BPB, NCAM1, TARP, CRY1, TNFSF13, SMAD7, OAS1, TAC1, DUSP8, SLC20A1, RPS4Y1, RNF128, MMP3,
HOMER1, DACH1, TOR1A, IFI44L, PLIN2, GSTT1, GRSF1, RCAN1, ATP6V0E1, SLC19A2, RRS1, GAP43, ZWINT, HEPH, ADAMTS3, N4BP2L2, PIK3R1, ACAA1, SOX9, BARD1, PRPF40A, TENT5A, BANP, PDGFD, MCM6,
DYNLL1, PHLDA1, STK38L, GALNT3, CDK17, IFITM2, MARCKSL1, CD200, SORBS1, CFB, SFPQ, TTC38, PLCB1, PIPOX, POSTN, CPB1, PBLD, OLFM4, HNRNPA2B1, GLRX2, SCRG1, AKIRIN1, FRS2, TBL1X, PTTG1,
PSMD14, ARL6IP1, ACSS3, BIN1, RAB6A, HDAC1, EIF5, KCNK1, NR2F1, TMEM38B, SIRT3, C11orf24, TYMS, UFM1, ANXA4, ST8SIA1, MINK1, MMP12, PUF60, SEC14L2, KCTD5, TCN1, STAG2, COQ10B, CXCL8,
JUND, RPS27L, NCOA2, AMD1, DYNC1I1, C9orf78, SPRY2, PMP2, VOPP1, FCGBP, PDE4A, CYP46A1, SPATS2L, PDIA3, TNFSF13B, HMGB2, SOCS5, TVP23B, SSB, CD7, FGF1, DIRAS3, BMI1, SLC35F2, TPSAB1,
KCNJ16, POP5, SPOCK2, HPRT1, STARD7, PPFIA1, ANKRD11, IMPA1, BAMBI, HMGN3, ATP1A2, CP, FEZ2, SLC75A1, MCTP1, ZIC1, CYRIB, CDO1, FABP7, ZEB2, WSB2, CDK2AP1, ARL4A, GINS2, TSC22D2

Decreased expression (250):
CSTA, FABP4, CAV1, S100A8, RGCC, HMGCS1, CA2, BASP1, MGLL, CXCL10, S100A9, CD40, CXCL9, SCGB1A1, CAV2, GPX1, NVL, PSMD10, PTHLH, VWF, MCUR1, TRIB3, LAMP3, COL4A2, ORC1,
TIMM9, SLC25A6, CIAO3, RFNG, SFRP1, DUOX1, S100A12, BEX3, PPBP, ANXA3, CMAHP, CLU, ZNF185, ALCAM, COL15A1, MARCKS, EHD2, AKR1B10, DDR2, COL4A6, SERPINB9, COL4A1, ADH1B, TNFSF10, PGD,
CLCA2, BANK1, DCAF10, TBC1D9, FKBP4, CITED2, MMP9, RGS13, TFAP2C, UQCRC2, PSAP, CAMK2N1, CD93, COL4A5, SERPINB2, SGK1, INA, CYP4B1, ADIRF, LAMB1, BLTP2, C7, FBN1, ARHGAP29, RSL1D1,
ARNT2, XIC, ADIPOQ, CALML3, GSTP1, DSC2, DMAC2L, IFT57, UPK1B, PXDN, FASN, NXN, SNHG32, TARBP1, KCTD12, PGAP4, GRN, ARMCX2, FBL, COG7, SHC1, PMM2, TMEM14B, LTBP2, ZNF750,
CDK14, BICC1, OXA1L, SERPINB3, TP63, KLK11, KRT14, DMTF1, SIK1, DPYSL2, PRG2, MN1, GBP2, LAMA4, SMCO4, PRSS12, CYB5A, PLIN1, HEATR1, EAF2, FZD1, MEIS1, SLC31A2, STOML2, SLC6A15,
TAL1, RPL10, KRT13, XPO7, NAGK, SKIC8, KLK10, GNG11, SUSD4, HOPX, CILP, HCRT, DNAJA3, EXT1, IFI27, IFI16, GJA1, LIMA1, LTA4H, SPINT2, JUP, CLC, HSP90B2P, KLF5, ALDH5A1,
LYZ, MNAT1, ZBED2, APOD, MYOF, CCL19, TNFAIP2, AKR1C3, RBM3, KRT81, ZMYM2, SELENOW, CWH43, BTG1, GLTP, ARHGEF10, ANXA1, CNTN1, GALNT14, IRF6, GAS1, PCLO, EXOSC5, DEPP1, MSMB,
AOC3, CEP68, FDPS, SORBS3, APEX1, AHSP, MALL, GMPR2, EPHA1, CNIH4, CCNB1IP1, SRPX, CCN2, RPA2, DAXX, TUBA1A, ACSL1, H1-2, FHL1, KRT17, BAD, SCGB2A2, RAB33A, MVP, EDNRA,
SNHG14, CD34, FSCN1, RANBP9, CARD10, RABAC1, SCEL, IGFBP6, ID1, IGF2BP3, MAP7, SLC6A8, PLA2G4A, ALDH1A3, RIN2, WNT5A, MME, BPI, B4GALT5, GSTA1, FMO1, MTMR4, HILPDA, FCER1A, DOP1B,
TMED3, SNCA, WDR13, ZNF512B, CXCL12, KCNK3, CTSC, KLF4, CD52, PPL, IRF8, MTCL1, DEFA4, GRB7, ABLIM1, BCAT2, MRPS18B, EEF1A2, PLD3, PLXNA1, BLNK, DDIT4, TCF7L2, FTH1, KRT7
